LJP005 BT20 3H-crizotinib-0.12
Homo sapiens, Enrichr library LINCS L1000 Chem Pert

Set type: genes differentially expressed after treatment with a drug or compound
Resource: https://clue.io/

Up-regulated or higher (21):
- ITGAV (integrin subunit alpha V)
- HSPA8 (heat shock protein family A (Hsp70) member 8)
- PLOD2 (procollagen-lysine,2-oxoglutarate 5-dioxygenase 2)
- IGKV4-1 (immunoglobulin kappa variable 4-1)
- SERPINE1 (serpin family E member 1)
- SELENOP (selenoprotein P)
- ADRB2 (adrenoceptor beta 2)
- MUC5B (mucin 5B, oligomeric mucus/gel-forming)
- CXCL5 (C-X-C motif chemokine ligand 5)
- MMP9 (matrix metallopeptidase 9)
- SLC39A14 (solute carrier family 39 member 14)
- CORO1A (coronin 1A)
- SOD2 (superoxide dismutase 2)
- IGHM (immunoglobulin heavy constant mu)
- CCL5 (C-C motif chemokine ligand 5)
- LTF (lactotransferrin)
- RPS4Y1 (ribosomal protein S4 Y-linked 1)
- FGF13 (fibroblast growth factor 13)
- ORM1 (orosomucoid 1)
- DMXL2 (Dmx like 2)
- CA2 (carbonic anhydrase 2)

Down-regulated or lower (28):
ROBO1 SCG5 TFPI2 ALDH7A1 C1orf116 GNAI1 COLEC12 RNF43 PDIA3 APOD PAN2 XIST PECAM1 SORD REEP1 ADGRF5 DACH1 SLC38A1 MGP SOX11 ZBTB20 CXADR GNAS ID1 TFAP2B
DDIT4 GREM1 CD200
